Set: Imiquimod (maleate)_HS-578T
Species: Homo sapiens
Database: Harmonizome dataset Tahoe Therapeutics Tahoe 100M Perturbation Atlas
Description: Imiquimod (maleate) perturbation in HS-578T cell line (Tahoe Therapeutics)
Set type: drug perturbation
Association: gene-drug perturbation associations by differential expression of gene following drug perturbation
Measurement: gene expression by RNA-seq

Increased expression (100):
- TRIO (trio Rho guanine nucleotide exchange factor)
- CADM1 (cell adhesion molecule 1)
- UBR5 (ubiquitin protein ligase E3 component n-recognin 5)
- KCNMA1 (potassium calcium-activated channel subfamily M alpha 1)
- FNDC3B (fibronectin type III domain containing 3B)
- ATP13A3 (ATPase 13A3)
- ELL2 (elongation factor for RNA polymerase II 2)
- SERPINE1 (serpin family E member 1)
- GBE1 (1,4-alpha-glucan branching enzyme 1)
- ZNF292 (zinc finger protein 292)
- TIMP3 (TIMP metallopeptidase inhibitor 3)
- NAMPT (nicotinamide phosphoribosyltransferase)
- JARID2 (jumonji and AT-rich interaction domain containing 2)
- HSP90AB1 (heat shock protein 90 alpha family class B member 1)
- HSP90B1 (heat shock protein 90 beta family member 1)
- SPOCK1 (SPARC (osteonectin), cwcv and kazal like domains proteoglycan 1)
- DLG1 (discs large MAGUK scaffold protein 1)
- TNFRSF10B (TNF receptor superfamily member 10b)
- GOLGA4 (golgin A4)
- CXCL8 (C-X-C motif chemokine ligand 8)
- RUNX1 (RUNX family transcription factor 1)
- P4HA1 (prolyl 4-hydroxylase subunit alpha 1)
- PTK2 (protein tyrosine kinase 2)
- VEGFA (vascular endothelial growth factor A)
- UBA6 (ubiquitin like modifier activating enzyme 6)
- IER3 (immediate early response 3)
- PRELID2 (PRELI domain containing 2)
- MRTFA (myocardin related transcription factor A)
- ADAM17 (ADAM metallopeptidase domain 17)
- SETD5 (SET domain containing 5)
- PDE10A (phosphodiesterase 10A)
- ESYT2 (extended synaptotagmin 2)
- BBX (BBX high mobility group box domain containing)
- RLF (RLF zinc finger)
- USP3 (ubiquitin specific peptidase 3)
- CD109 (CD109 molecule)
- NDRG1 (N-myc downstream regulated 1)
- HILPDA (hypoxia inducible lipid droplet associated)
- BNIP3L (BCL2 interacting protein 3 like)
- SMAD3 (SMAD family member 3)
- TNIP1 (TNFAIP3 interacting protein 1)
- BHLHE40 (basic helix-loop-helix family member e40)
- FMNL2 (formin like 2)
- NAV2 (neuron navigator 2)
- EFNA5 (ephrin A5)
- KLF7 (KLF transcription factor 7)
- RNF145 (ring finger protein 145)
- KMT2C (lysine methyltransferase 2C)
- LOXL2 (lysyl oxidase like 2)
- HSP90AA1 (heat shock protein 90 alpha family class A member 1)
- CAMTA1 (calmodulin binding transcription activator 1)
- NRIP1 (nuclear receptor interacting protein 1)
- SPTBN1 (spectrin beta, non-erythrocytic 1)
- RERE (arginine-glutamic acid dipeptide repeats)
- COPA (coat protein complex I subunit alpha)
- MYO10 (myosin X)
- MMAB (metabolism of cobalamin associated B)
- AKT3 (AKT serine/threonine kinase 3)
- MSN (moesin)
- CLIC4 (CLIC family member 4)
- MBOAT2 (membrane bound glycerophospholipid O-acyltransferase 2)
- QKI (QKI, KH domain containing RNA binding)
- NGLY1 (N-glycanase 1)
- MYH9 (myosin heavy chain 9)
- ERO1A (endoplasmic reticulum oxidoreductase 1 alpha)
- RYBP (RING1 and YY1 binding protein)
- PPP2R2A (protein phosphatase 2 regulatory subunit Balpha)
- HSPA9 (heat shock protein family A (Hsp70) member 9)
- ERRFI1 (ERBB receptor feedback inhibitor 1)
- ENO1 (enolase 1)
- TFG (trafficking from ER to golgi regulator)
- PACSIN2 (protein kinase C and casein kinase substrate in neurons 2)
- ADAM9 (ADAM metallopeptidase domain 9)
- MEF2A (myocyte enhancer factor 2A)
- RTN4 (reticulon 4)
- MTSS1 (MTSS I-BAR domain containing 1)
- RAB1A (RAB1A, member RAS oncogene family)
- ZFAND3 (zinc finger AN1-type containing 3)
- HIPK2 (homeodomain interacting protein kinase 2)
- HELZ (helicase with zinc finger)
- EGFR (epidermal growth factor receptor)
- DYRK1A (dual specificity tyrosine phosphorylation regulated kinase 1A)
- RASA2 (RAS p21 protein activator 2)
- ATXN1 (ataxin 1)
- UGCG (UDP-glucose ceramide glucosyltransferase)
- SPARC (secreted protein acidic and cysteine rich)
- FAM13A (family with sequence similarity 13 member A)
- HIVEP2 (HIVEP zinc finger 2)
- KMT2E (lysine methyltransferase 2E (inactive))
- PARD3 (par-3 family cell polarity regulator)
- RBPJ (recombination signal binding protein for immunoglobulin kappa J region)
- RBMS3 (RNA binding motif single stranded interacting protein 3)
- TBC1D23 (TBC1 domain family member 23)
- ANXA1 (annexin A1)
- NAV1 (neuron navigator 1)
- MLLT10 (MLLT10 histone lysine methyltransferase DOT1L cofactor)
- HIP1 (huntingtin interacting protein 1)
- SRP54 (signal recognition particle 54)
- YWHAG (tyrosine 3-monooxygenase/tryptophan 5-monooxygenase activation protein gamma)
- ACTR3 (actin related protein 3)

Decreased expression (100):
- FN1 (fibronectin 1)
- IGFBP3 (insulin like growth factor binding protein 3)
- COL1A1 (collagen type I alpha 1 chain)
- VIM (vimentin)
- FBN1 (fibrillin 1)
- COL1A2 (collagen type I alpha 2 chain)
- GLIS3 (GLIS family zinc finger 3)
- HMGA2 (high mobility group AT-hook 2)
- LOX (lysyl oxidase)
- GAPDH (glyceraldehyde-3-phosphate dehydrogenase)
- WWTR1 (WW domain containing transcription regulator 1)
- NKAIN3 (sodium/potassium transporting ATPase interacting 3)
- ZC3HAV1 (zinc finger CCCH-type containing, antiviral 1)
- TMSB10 (thymosin beta 10)
- LOC112694756 (uncharaterized LOC112694756)
- CD44 (CD44 molecule (IN blood group))
- VCL (vinculin)
- PALLD (palladin, cytoskeletal associated protein)
- TRPS1 (transcriptional repressor GATA binding 1)
- EGR1 (early growth response 1)
- MARCKS (myristoylated alanine rich protein kinase C substrate)
- RIGI (RNA sensor RIG-I)
- EXT1 (exostosin glycosyltransferase 1)
- COL6A2 (collagen type VI alpha 2 chain)
- FTH1 (ferritin heavy chain 1)
- HLA-B (major histocompatibility complex, class I, B)
- ZBTB20 (zinc finger and BTB domain containing 20)
- DPYD (dihydropyrimidine dehydrogenase)
- IFI6 (interferon alpha inducible protein 6)
- LDHA (lactate dehydrogenase A)
- OSMR (oncostatin M receptor)
- RFX8 (regulatory factor X8)
- SEMA5A (semaphorin 5A)
- SVIL (supervillin)
- CAVIN1 (caveolae associated protein 1)
- MBNL1 (muscleblind like splicing regulator 1)
- COL3A1 (collagen type III alpha 1 chain)
- CANX (calnexin)
- ZBTB38 (zinc finger and BTB domain containing 38)
- NREP (neuronal regeneration related protein)
- CALR (calreticulin)
- ASPH (aspartate beta-hydroxylase)
- MT1X (metallothionein 1X)
- SPDYA (speedy/RINGO cell cycle regulator family member A)
- LAMC1 (laminin subunit gamma 1)
- PHLDA1 (pleckstrin homology like domain family A member 1)
- TIMP1 (TIMP metallopeptidase inhibitor 1)
- COL5A1 (collagen type V alpha 1 chain)
- HDLBP (high density lipoprotein binding protein)
- AHNAK (AHNAK nucleoprotein)
- NABP1 (nucleic acid binding protein 1)
- ITGA3 (integrin subunit alpha 3)
- SAMD9 (sterile alpha motif domain containing 9)
- ARF1 (ARF GTPase 1)
- PLEC (plectin)
- ACTG1 (actin gamma 1)
- COL6A3 (collagen type VI alpha 3 chain)
- MICAL2 (microtubule associated monooxygenase, calponin and LIM domain containing 2)
- RPL23 (ribosomal protein L23)
- EEF2 (eukaryotic translation elongation factor 2)
- ANKRD28 (ankyrin repeat domain 28)
- RSU1 (Ras suppressor protein 1)
- VPS13B (vacuolar protein sorting 13 homolog B)
- BBS9 (Bardet-Biedl syndrome 9)
- F3 (coagulation factor III, tissue factor)
- ATM (ATM serine/threonine kinase)
- PDLIM5 (PDZ and LIM domain 5)
- PDE3A (phosphodiesterase 3A)
- RAD21 (RAD21 cohesin complex component)
- UGGT2 (UDP-glucose glycoprotein glucosyltransferase 2)
- CFAP44 (cilia and flagella associated protein 44)
- PARP14 (poly(ADP-ribose) polymerase family member 14)
- DCBLD2 (discoidin, CUB and LCCL domain containing 2)
- NFATC2 (nuclear factor of activated T cells 2)
- ZSWIM6 (zinc finger SWIM-type containing 6)
- DGKI (diacylglycerol kinase iota)
- WNT2B (Wnt family member 2B)
- RPL35A (ribosomal protein L35a)
- HLA-C (major histocompatibility complex, class I, C)
- SP100 (SP100 nuclear body protein)
- P4HA2 (prolyl 4-hydroxylase subunit alpha 2)
- NRP1 (neuropilin 1)
- NT5E (5'-nucleotidase ecto)
- RFTN1 (raftlin, lipid raft linker 1)
- PLSCR1 (phospholipid scramblase 1)
- SLC38A2 (solute carrier family 38 member 2)
- PRSS23 (serine protease 23)
- EIF1 (eukaryotic translation initiation factor 1)
- POSTN (periostin)
- FKBP10 (FKBP prolyl isomerase 10)
- JUN (Jun proto-oncogene, AP-1 transcription factor subunit)
- ERC2 (ELKS/RAB6-interacting/CAST family member 2)
- ST3GAL1 (ST3 beta-galactoside alpha-2,3-sialyltransferase 1)
- RSAD2 (radical S-adenosyl methionine domain containing 2)
- VEGFC (vascular endothelial growth factor C)
- KLF6 (KLF transcription factor 6)
- HECW2 (HECT, C2 and WW domain containing E3 ubiquitin protein ligase 2)
- ITGA5 (integrin subunit alpha 5)
- GOLGA3 (golgin A3)
- RRBP1 (ribosome binding protein 1)
